Organism: Homo sapiens
Source: Enrichr library SysMyo Muscle Gene Sets
Set type: genes differentially expressed in disease samples or models against controls
Resource: http://sys-myo.rhcloud.com/

Up-regulated or higher (27):
FUBP1, N4BP2L2, LGALS1, NKTR, NUMA1, HMGXB4, MS4A4A, SF3B1, PER2, RBFOX2, NNMT, FOXO3, H3-3B, SAP18, SLIT2, ARL1, LUC7L3, PUS1, SETD2, SCAF11, ZBTB20, TPR, CEBPB, C1QA, STAU1,
H3-3A, RXRB

Gene list: MGS165 Human vastus lateralis old sarcopenia v young PMID 15687482
Study: PMID:15687482
